# S1PR3 knockdown 96h PC3

Organism: Homo sapiens
Source: Enrichr library L1000 Kinase and GPCR Perturbations
Set type: genes differentially expressed after knockdown, knockout, mutation or overexpression of the named gene
Resource: https://clue.io/

Up-regulated or higher (300):
A4GALT, ABCC5, ABTB2, ACSBG2, ACTR1A, ADAMTS7, ADCYAP1R1, ADPRH, ADRA1B, AFG2B, AFTPH, ALDH3A2, AMPD3, ANK2, ANKRD17, ANXA7, APBB1, ARHGEF12, ARL4D, ARL6IP4, ARPIN, ATF6, ATP10A, ATP2B3, B2M,
BAIAP2, BCL11B, BCL2L10, BMP3, BRAF, BZW2, C13ORF41, C2CD2L, C5AR2, CACNB2, CALU, CARM1, CASP2, CATSPERB, CBFA2T2, CBLB, CBX2, CCDC92, CCL25, CD247, CD83, CDC25B, CDHR1, CDKN1A, CDKN2AIP,
CEACAM4, CETN3, CHKA, CHMP3, CLCN1, CLPS, CMAHP, CNP, COPA, COX15, CPSF1, CTAGE9, CUX1, CYP2U1, DCAF11, DDX24, DEGS1, DNM2, DPM1, DPP8, EDA, EDN2, EGF, EGLN1, EGR4,
ELF5, ELK1, ELL, EN1, EVX1, EXD2, FAIM, FAM153A, FAM222B, FASLG, FER, FLNB, FOS, FURIN, FUT3, GABRR1, GAL3ST1, GALE, GBX1, GDF11, GGTLC1, GINS3, GJB5, GMEB2, GML,
GOLGA2, GOT1, GRB14, GRIN2D, GSC2, HCN4, HDAC2, HDAC7, HNF1B, HOXA5, HOXC8, HP1BP3, HSPA9, HSPB3, HUWE1, ID2, IFNA4, IKBKB, IL13RA1, IL21, ILF3, IQCK, ITGB4, KAZN, KCNG1,
KCNK5, KCTD15, KDM6B, KDM7A, KIAA0509, KIF20A, KIF4A, KIF5B, KIR2DL1, KIR2DL4, KIR2DS2, KLF3-AS1, KLF5, KLHL27, KLHL28, KRTAP1-3, LBX1, LCN1, LOC100131825, LOC100294145, LOC51145, LOC646934, LPP, LRP3, LRRC47,
LZTS1, MAP2, MAP2K3, MARCHF3, MCPH1, MED27, MFN2, MINDY2, MLLT10, MOCS3, MOGAT2, MPHOSPH6, MPST, MRPL9, MSI1, MUC5AC, MYH14, MYL9, MYO1E, MYOM2, NAT8B, NCAPH2, NCOA3, NECTIN1, NIPBL,
NLGN4X, NOTCH1, NPY6RP, NR1H2, NR6A1, NRXN2, NSD3, NSMF, NUP188, OBSCN, OGA, OPN1SW, OPRK1, OR10C1, OR1A1, OSBP, PADI2, PALMD, PARD6A, PDE1B, PDE3A, PDE6H, PDE7B, PDLIM1, PDPR,
PEX16, PEX5L, PFDN2, PITPNM1, PKD2L2, PLAAT2, PLEKHG3, PLP2, PNMA2, POLDIP3, PPARD, PPEF1, PPP2R5B, PPP2R5E, PRKG2, PRMT2IP, PRPF31, PRPF4, PRPH, PRR5L, PRRX2, PRSS12, PSG4, PVR, RAB23,
RABEP1, RACGAP1, RBMX2, RBPJL, RECK, REG3A, RFC1, RFX3, RGS7, RIC3, RNF122, RNF186, RNF40, RPL11, RPL18, RPL23AP32, RYK, SCIN, SECISBP2L, SF3A1, SH3BP1, SHANK1, SIT1, SLAMF8, SLC14A2,
SLC19A4P, SLC28A1, SLC41A3, SLC6A11, SLC6A6, SNAPC3, SNRNP70, SNX13, SNX7, SOCS7, SOX4, SPINK4, SPR, SREBF1, STAMBP, STAU1, STXBP5L, SUV39H2, SYNGR4, TACC1, TACR1, TAF4B, TASOR2, TBC1D30, TBX3,
TFE3, TIMM17B, TINAGL1, TLE3, TOMM40, TP53I11, TRIM28, TRIM36, TSG101, TSHZ2, TSKU, TTC23, TTLL5, TUBGCP4, TUSC3, UBA6, UBTF, VAC14, WSCD2, WWP2, YWHAQ, YY2, ZER1, ZFP36, ZNF286A

Down-regulated or lower (300):
AAMP, AANAT, ABCC9, ADAM3A, ADGRA2, AHR, ANKRD53, ANKS1B, APPBP2, ARL2, ARMC7, ART4, ASMTL-AS1, ATP6V0B, ATP8A2, B4GALT7, BANP, BCAS3, BCKDHB, BMP2K, BPNT1, BRCC3, C3orf36, CAB39, CABP2,
CACNA2D3, CATSPERZ, CDK11A, CEMIP2, CENPN, CHAC1, CHRNB3, CIITA, CLBA1, CMA1, CNMD, COCH, COLEC10, COLEC12, COPS4, COX6C, CPEB3, CRACDL, CRELD2, CRHR2, CROCCP2, CRYBB2P1, CYLC1, CYP2F1, CYP46A1,
DAP3, DCAF13, DCT, DERA, DHRS7, DIAPH2-AS1, DNAJC17, DSCC1, DSG3, DYNC2I1, DZIP1, EEF1A1, EEF1E1, EIF5, ELOVL6, ENTPD2, EPS8L1, EXOSC10, F2RL3, FAAP100, FAM114A2, FBXL8, FCGRT, FEZ2, FGF18,
FGFR2, FLJ21369, FLT1, FRAS1, GABRG3, GEMIN6, GEMIN7, GIGYF2, GINS4, GJA9, GNAI3, GNAT2, GPBP1L1, GPR15, GPR39, GPR50, GRIN2B, GRWD1, GUCY1B2, GUSB, H4C6, HBZ, HLA-G, HNRNPA3P1, HNRNPH1,
HPSE2, HTN3, HTR5A, HYOU1, IFNA2, IFNA5, IFT88, IGHA1, IGSF1, IRGQ, ITGB1, KANK3, KATNA1, KCNA1, KCNC2, KDM4D, KIAA0087, KIF14, KIR2DL3, KRT24, KRT3, LALBA, LAMP5, LAP3, LARP4,
LBR, LDHB, LILRA1, LLPH, LOC100093698, LOC100287483, LOC220077, LOC400084, LOC57399, LRRC42, LY6G6D, LYRM1, MANBA, MAP3K14, MAPKAPK5, MARCHF8, MAX, MIIP, MKKS, MMP27, MOSPD2, MPIG6B, MPL, MRE11, MRPL20,
MS4A2, MSH4, MST1, MTR, MYCNOS, MYO15A, NAGA, NCAPG2, NIN, NKX3-2, NOL6, NPPB, NUBP2, NUDT2, NUP85, NXF2, OGFOD3, OMP, OR7A17, P2RX3, P2RY4, PAF1, PALS2, PATJ, PCNA,
PDIA6, PES1, PIN1P1, PITPNB, PKD1L1-AS1, PLA2G2E, PLAA, POLH, POLR2D, POLR2K, POLR3C, POLR3F, POU4F2, PPFIA4, PPIAL4A, PPP2R5A, PRDM11, PRR14L, PSME2, PTH, PTPRN, PUS1, RAD51, RAD54B, RAD54L,
RARS1, RBM34, RBMS1, RCL1, RER1, RGS11, RPE65, RPL13A, RPL13P5, RPL32, RPLP0, RPLP2, RPN1, RPS12, RPS6, RREB1, RTP4, RUNX1T1, SACS, SAFB2, SAMHD1, SEC61G, SF3A3, SIVA1, SLC11A1,
SLC15A1, SLC24A1, SLC30A10, SLC4A7, SLC7A4, SLC8A1, SMAP1, SMC1A, SMG6, SMIM2, SMR3B, SND1-IT1, SNX2, SOX14, SOX3, SOX30, SPACA1, SPAG7, SPAM1, SPG7, SPOUT1, SPRED2, SPTB, SRR, SSX7,
ST8SIA2, STK16, STUB1, SUPT3H, SUPV3L1, SYDE1, TAS2R9, TBC1D29P, TERF2IP, TFDP3, THAP3, THOC5, TLR8, TMED5, TMEM143, TMEM214, TMX1, TNFSF18, TNK2, TP53TG1, TRAPPC6A, TREX2, TRIM45, TRIP11, TRMO,
TRMT2A, TRPC3, TRPV5, TTF2, TTPA, UBE3C, UPF3A, USE1, USP46, VIPR2, VPS13C, WRN, XPOT, XRCC3, XRCC4, ZBTB17, ZDHHC8BP, ZNF137P, ZNF205-AS1, ZNF215, ZNF226, ZNF44, ZNF440, ZNF580, ZP2
